Gene list: SP5
Species: Homo sapiens
Database: Harmonizome dataset CM4AI KOLF21J CRISPRi Gene Perturbation Atlas
Description: Sp5 transcription factor.  (NCBI Entrez Gene Database, 389058)
Set type: gene perturbation
Association: gene-gene perturbation associations by differential expression of gene A following perturbation of gene B
Measurement: gene expression by RNA-seq

Increased expression (186):
PRSS22, LRRC19, GTF2A1L, KYNU, APOL6, TNN, C6orf163, ZNF471, OLFM4, CD8A, VSTM2L, DUSP8, LAIR1, SLA, SLC22A16, GNA15, OTOP3, PLCXD3, FGL2, CARD16, ZNF503, PLIN1, FAM180A, TM4SF1, TLR6,
HGF, CD1C, CYP2E1, FBLN7, SLC22A13, CTAG2, SMCO1, TMEM52B, NMUR1, LOC105378220, CSNK2A3, CILP, TSHZ1, ACOT12, GUCY2F, LYNX1, ALPK2, MYOM3, GPR25, RSPO1, CD3E, SLC6A2, GATA1, DOK7, IFIT1B,
TMPRSS7, DUSP9, YIPF7, GBP5, PHF24, H1-6, ALPG, H2BC26, RHEX, CTXND1, ADAMTSL4-AS2, LY6S, HAL, IL1RN, CD93, PRLHR, HBA2, ACTL10, PCDHA8, KLHL33, CSNK2A2IP, ERVFRD-1, C10orf67, BHLHA9, ZAN,
RUNX3, C1QL4, KCNT1, CAPN8, SPMIP9, MNX1, ADAM2, VAX2, MORC1, PLA2G4D, TIPE2, HSF4, FCN3, SCGB2A1, IL12A, RGCC, FAM25G, PXT1, TRPM5, PCDHGB5, VWA3B, BAHCC1, OR1M1, TMED6, TREH,
HCRT, EHF, RNF112, NOG, ZNF735, MYF5, GAL3ST2, DRD5, HK3, CD8B, PRAP1, XCR1, ARR3, ANXA8, VAV1, ANGPTL5, CD28, TRIM55, ALDH3A1, RIIAD1, VWC2L, ASCL3, MZB1, CACNG3, OR10G3,
CLEC9A, TSKS, THEM5, PDZRN4, AGBL4, TBX2, TMPRSS15, A1CF, LYZL4, MAGEA12, SGK2, C12orf42, CLIC5, RFX7, PCDHB14, SYNM, FASN, LCAT, ABCB5, SLIT2, SLC15A5, TNIP2, PRMT5, ASPNAT, FSD1,
BNIP2, TXNDC15, DGKQ, FBXO28, RPA1, CCDC171, TMEM253, DDX39B, MRTFB, RRN3, MLANA, NOTCH2NLC, KDM5C, NAPSA, MMP28, ANGPTL7, CMAS, LGSN, C11orf86, CACNA1G, EI24, RPS11, SACM1L, WDPCP, AGK,
FLT4, NEURL2, ZC3HAV1, MTF2, MAPKAPK5, NAA30, TMC7, COA8, UBE2W, RPL17, NUDT16

Decreased expression (95):
- ZNF25 (zinc finger protein 25)
- ACAN (aggrecan)
- GPR34 (G protein-coupled receptor 34)
- ZC3H11A (zinc finger CCCH-type containing 11A)
- SMIM18 (small integral membrane protein 18)
- LEF1 (lymphoid enhancer binding factor 1)
- CA1 (carbonic anhydrase 1)
- MOGAT3 (monoacylglycerol O-acyltransferase 3)
- OC90 (otoconin 90)
- CSP2 (CS pseudogene 2)
- ADH6 (alcohol dehydrogenase 6 (class V))
- GSTT2 (glutathione S-transferase theta 2 (gene/pseudogene))
- LBHD1 (LBH domain containing 1)
- INHBA (inhibin subunit beta A)
- SLC35D3 (solute carrier family 35 member D3)
- ARL5C (ARF like GTPase 5C)
- GOLGA6L7 (golgin A6 family like 7)
- DLK1 (delta like non-canonical Notch ligand 1)
- GLIPR1L2 (GLIPR1 like 2)
- C1QL2 (complement C1q like 2)
- PTP4A1 (protein tyrosine phosphatase 4A1)
- CALCA (calcitonin related polypeptide alpha)
- ACTA1 (actin alpha 1, skeletal muscle)
- ZBTB16 (zinc finger and BTB domain containing 16)
- SUN3 (Sad1 and UNC84 domain containing 3)
- NTSR1 (neurotensin receptor 1)
- P2RX7 (purinergic receptor P2X 7)
- KCNQ4 (potassium voltage-gated channel subfamily Q member 4)
- PCDH12 (protocadherin 12)
- FANK1 (fibronectin type III and ankyrin repeat domains 1)
- SCNN1B (sodium channel epithelial 1 subunit beta)
- KCNS1 (potassium voltage-gated channel modifier subfamily S member 1)
- CCDC152 (coiled-coil domain containing 152)
- HPX (hemopexin)
- PCDHGA7 (protocadherin gamma subfamily A, 7)
- NAP1L5 (nucleosome assembly protein 1 like 5)
- KCND1 (potassium voltage-gated channel subfamily D member 1)
- POLR2J2 (RNA polymerase II subunit J2)
- NCAM2 (neural cell adhesion molecule 2)
- CLCN2 (chloride voltage-gated channel 2)
- TAF3 (TATA-box binding protein associated factor 3)
- B4GALT3 (beta-1,4-galactosyltransferase 3)
- MCF2L (MCF.2 cell line derived transforming sequence like)
- LEAP2 (liver enriched antimicrobial peptide 2)
- ADGRB1 (adhesion G protein-coupled receptor B1)
- ADH4 (alcohol dehydrogenase 4 (class II), pi polypeptide)
- KDM6B (lysine demethylase 6B)
- GSG1L (GSG1 like)
- TDRP (testis development related protein)
- NTMT2 (N-terminal Xaa-Pro-Lys N-methyltransferase 2)
- KLHL32 (kelch like family member 32)
- PLEKHD1 (pleckstrin homology and coiled-coil domain containing D1)
- CLTRN (collectrin, amino acid transport regulator)
- BATF2 (basic leucine zipper ATF-like transcription factor 2)
- ZNF652 (zinc finger protein 652)
- URB2 (URB2 ribosome biogenesis homolog)
- POU2F2 (POU class 2 homeobox 2)
- UQCRHL (ubiquinol-cytochrome c reductase hinge protein like)
- RMND5A (required for meiotic nuclear division 5 homolog A)
- ERMP1 (endoplasmic reticulum metallopeptidase 1)
- OTUD1 (OTU deubiquitinase 1)
- SLC9D1 (solute carrier family 9 member D1)
- AGPAT3 (1-acylglycerol-3-phosphate O-acyltransferase 3)
- LAPTM4A (lysosomal protein transmembrane 4 alpha)
- FAM222B (family with sequence similarity 222 member B)
- ELOVL6 (ELOVL fatty acid elongase 6)
- MLLT10 (MLLT10 histone lysine methyltransferase DOT1L cofactor)
- KIAA0319L (KIAA0319 like)
- FGFR1OP2 (FGFR1 oncogene partner 2)
- PARVB (parvin beta)
- APC2 (APC regulator of Wnt signaling pathway 2)
- MPV17L (MPV17 mitochondrial inner membrane protein like)
- HTRA3 (HtrA serine peptidase 3)
- ABCA2 (ATP binding cassette subfamily A member 2)
- RRH (retinal pigment epithelium-derived rhodopsin homolog)
- NABP2 (nucleic acid binding protein 2)
- GPR18 (G protein-coupled receptor 18)
- ZBTB14 (zinc finger and BTB domain containing 14)
- ZBTB12 (zinc finger and BTB domain containing 12)
- ITGA4 (integrin subunit alpha 4)
- PTPRR (protein tyrosine phosphatase receptor type R)
- KCNT2 (potassium sodium-activated channel subfamily T member 2)
- AZIN1 (antizyme inhibitor 1)
- FAM174B (family with sequence similarity 174 member B)
- PRIM1 (DNA primase subunit 1)
- BARD1 (BRCA1 associated RING domain 1)
- RUFY3 (RUN and FYVE domain containing 3)
- CPSF2 (cleavage and polyadenylation specific factor 2)
- GCN1 (GCN1 activator of EIF2AK4)
- BLOC1S4 (biogenesis of lysosomal organelles complex 1 subunit 4)
- SERP1 (stress associated endoplasmic reticulum protein 1)
- ASMTL (acetylserotonin O-methyltransferase like)
- NAPB (NSF attachment protein beta)
- ANXA4 (annexin A4)
- H1-5 (H1.5 linker histone, cluster member)
